CPC006 RMUGS 6H-phorbol-12-myristate-13-acetate (pma)-10.0
Homo sapiens, Enrichr library LINCS L1000 Chem Pert

Set type: genes differentially expressed after treatment with a drug or compound
Resource: https://clue.io/

Up-regulated or higher (189):
AAGAB, AASS, ABCA4, ABCA5, ABCA6, ABCC5, ACOX3, ACTG1, ADH5, AGO2, AIRIM, AK2, AKR1B1, ALDH18A1, ALDH9A1, ALDOA, ALG12, AMIGO2, ANXA11, AP1M2, APOA1, APOE, AQP1, AQP7, ARHGEF15,
ARHGEF3, ARID5B, ARRB2, ART1, ASIC2, ASPH, ATF4, ATG9A, ATP11A, ATP1A1, ATP2B1, ATP2B4, ATP2C1, ATP5F1D, ATP6V0C, ATP6V1C1, ATXN10, ATXN2L, AVIL, B4GALT4, BACE1, BBIP1, BBS9, BCKDK, BCL10,
BCL6, BCR, BICC1, BLVRB, BOP1, BORCS6, BUB1, C2orf68, CA4, CACNA1G, CAMK1D, CARMIL1, CBX3, CCDC106, CCDC22, CCL19, CCL5, CCND1, CCR9, CD244, CDC20, CDC40, CDC42EP4, CDK12, CELSR1,
CENPS, CEP83, CERS4, CFLAR, CHD1L, CHMP1B, CHMP6, CHP2, CLDN7, CLEC1B, CLN8, CNPY2, COL1A1, COL4A3, COLGALT2, COMMD8, CPS1, CYBC1, CYP3A43, DCLK1, DDIT4, DHRS7, DLEC1, DOCK6, DTNB,
EDEM3, EFR3B, EHMT1, EIF4E, ELAVL1, EMC7, EML3, EMSY, EOLA1, EPB41L1, EPS8, EZH2, FAM13A, FAM149B1, FCGR2C, FGF5, FZD3, GAP43, GATA1, GMCL1, GPATCH1, GPR22, GRN, GTF3C2, GTSE1,
HCG4, HDAC6, HEBP1, HEMK1, HERPUD1, HES1, HLF, HLTF, HMX1, HNRNPAB, HSD17B11, IL15, IL4R, ILF3, INTS3, ITGB3, ITIH3, JPT2, KAT7, KHDRBS3, KIF5C, LAMB4, LMCD1, LOXL3, MAU2,
MVB12B, NALF1, NFKBIA, NIPSNAP1, NOS3, NPBWR2, NR0B2, NR2F6, OPRM1, PHKB, PMP22, PMPCA, PNLIPRP2, PPIL2, PRY, PTK2B, RAC2, RAD51C, RAP1GAP, RARB, RFNG, RRAGA, RREB1, SH3BP5, SLC26A1,
ST3GAL6, STUM, SYK, TCERG1, TMT1A, UBE2C, USP1, VAV3, VPS26C, WASHC3, XBP1, ZNF451, ZNF821, ZNF83

Down-regulated or lower (44):
- AGPAT3 (1-acylglycerol-3-phosphate O-acyltransferase 3)
- AGPAT4 (1-acylglycerol-3-phosphate O-acyltransferase 4)
- ALDH4A1 (aldehyde dehydrogenase 4 family member A1)
- AMOT (angiomotin)
- ANAPC5 (anaphase promoting complex subunit 5)
- AP3S2 (adaptor related protein complex 3 subunit sigma 2)
- ARID4B (AT-rich interaction domain 4B)
- ARTN (artemin)
- ATP2B2 (ATPase plasma membrane Ca2+ transporting 2)
- CBLL1 (Cbl proto-oncogene like 1)
- CCNC (cyclin C)
- CDK10 (cyclin dependent kinase 10)
- CDKL3 (cyclin dependent kinase like 3)
- CEP57 (centrosomal protein 57)
- CLEC16A (C-type lectin domain containing 16A)
- CRB1 (crumbs cell polarity complex component 1)
- CYP2E1 (cytochrome P450 family 2 subfamily E member 1)
- DLG1 (discs large MAGUK scaffold protein 1)
- DOCK9 (dedicator of cytokinesis 9)
- ECEL1 (endothelin converting enzyme like 1)
- EFCAB14 (EF-hand calcium binding domain 14)
- ERG (ETS transcription factor ERG)
- FAM184A (family with sequence similarity 184 member A)
- FRZB (frizzled related protein)
- FZD2 (frizzled class receptor 2)
- GLRX (glutaredoxin)
- KDSR (3-ketodihydrosphingosine reductase)
- LDHC (lactate dehydrogenase C)
- LPGAT1 (lysophosphatidylglycerol acyltransferase 1)
- LRTM1 (leucine rich repeat transmembrane protein 1)
- NUBP2 (NUBP iron-sulfur cluster assembly factor 2, cytosolic)
- PLS3 (plastin 3)
- PLXNA1 (plexin A1)
- PRG4 (proteoglycan 4)
- QPCT (glutaminyl-peptide cyclotransferase)
- RANBP9 (RAN binding protein 9)
- RFPL2 (ret finger protein like 2)
- RPL18 (ribosomal protein L18)
- RPL31 (ribosomal protein L31)
- SLC22A1 (solute carrier family 22 member 1)
- SLC29A1 (solute carrier family 29 member 1 (Augustine blood group))
- SLC3A2 (solute carrier family 3 member 2)
- SSTR3 (somatostatin receptor 3)
- TAX1BP3 (Tax1 binding protein 3)
